Organism: Homo sapiens
Source: Enrichr library LINCS L1000 Chem Pert Consensus Sigs
Set type: genes differentially expressed after treatment with a drug or compound
Resource: https://maayanlab.cloud/sigcom-lincs/#/Download

Up-regulated or higher (246):
ABT1, ACLY, ACOT7, ACTA2, ACTB, ACTG2, AHCY, AHNAK2, AHSA1, ALDH18A1, ALG8, ANK2, ANKRD27, ANP32E, ANXA6, APLP2, ASF1B, ATAD2, B3GNT2, BAG2, BCAT2, BDH1, BOP1, BST2, BYSL,
CADM1, CAPRIN1, CBX6, CCDC85B, CCDC86, CCNA2, CCNE2, CD2, CD8A, CDC25A, CDC45, CDC6, CDCA4, CDH1, CDK2, CDK4, CDO1, CHEK1, CHN2, CHST2, CIT, COCH, COL1A1, COL1A2, COL3A1,
COL4A1, COL4A2, CRABP1, CXCL10, CXCL14, CXCL9, DACH1, DAPK1, DARS2, DCTD, DDX10, DDX24, DHFR, DIDO1, DLX2, DPP4, DTL, DYNC1I1, EDNRB, EIF2S3, EIF3B, EIF4EBP2, ELAVL1, EPCAM, ERCC6L,
ESRP1, EXO1, F13A1, F3, FABP5, FAM107A, FAM117A, FANCG, FASN, FEN1, FGF1, FGFR2, FGFR3, FJX1, FKBP5, FLNA, FNBP1, FOLR1, FRZB, GAL, GALC, GALNT3, GBP1, GDPD2, GDPD5,
GINS2, GLO1, GLUD2, GLUL, GPM6B, GREB1, GSTA1, HAT1, HDAC2, HEPH, HLA-DQA1, HNRNPAB, HNRNPM, HOMER2, HSP90AB1, HSPA1A, HSPA8, HSPB1, HSPB8, HTR3A, IGFBP2, IL17RB, IL2RB, KAT7, KDM5D,
KLHL21, KRT5, LAMA3, LAMP5, LAPTM4B, LCP1, LMNB1, LTBP1, LUM, MAPK14, MCAM, MCM10, MCM2, MCM3, MCM4, MCM5, MCM6, MCM7, MDFIC, ME2, MKI67, MRPL17, MSX1, MTHFD1, MXRA7,
MYBL2, MYH11, MYL9, MYO7A, NEFH, NKG7, NME4, NOLC1, NOP16, NOP56, NPY1R, NREP, NSG1, NT5DC2, NUP205, OAT, OLFML2A, OLFML3, ORC1, OTULINL, PAICS, PARP1, PARVB, PDLIM4, PDSS1,
PDZK1, PER3, PFKP, PGC, PLTP, PNMA1, POLE2, PRIM1, PRKDC, PROM1, PRPF31, PRPH, PSIP1, PTBP1, PTCH1, PTGDS, PTP4A3, PTPRN2, PUF60, RANBP1, RBMS1, RFC2, RGS10, RRP8, RRS1,
RUVBL1, SCG2, SCP2, SFRP4, SINHCAF, SLC16A1, SLC26A2, SLC2A4RG, SLC2A5, SLC36A1, SLC37A4, SLC39A4, SLC39A8, SMARCC1, SNX11, SON, SPARCL1, SPON1, SRF, SRSF1, SRSF7, STAB1, TAC3, TACSTD2, TARP,
TFDP2, TMEM164, TOMM22, TOX, TPX2, TRH, TRIM28, TTR, TUBA4A, TYR, U2AF1, UBA2, UBE2S, UCHL1, UCK2, UNG, WEE1, WFDC1, XCL1, ZBTB24, ZWINT

Down-regulated or lower (243):
CEACAM5, GAS1, FOXJ3, CD55, CPS1, GABBR1, STX4, TCN1, CFB, CXCL6, LRP10, CX3CL1, OLIG2, SYT17, MMP3, PPOX, UGCG, MMP1, BIRC3, CD52, COX4I1, HEY1, ATP6V0B, CCDC90B, RORA,
CHAC1, TNFRSF10B, AP5M1, PACSIN2, CFD, KRT7, GOLGA8A, SH3YL1, ALAS1, TCL1A, DYNLT1, TCF4, NT5C2, SLC35E3, KCNK1, MMP16, PHGDH, DUOX2, TMEM41B, SLC7A11, NR4A2, BUD31, TSC22D3, DEFA4, GOT1,
ANXA4, FBP1, BBIP1, NNMT, YIPF6, TCIM, PCK2, SLC7A5, PLPP3, RCAN1, LEF1, LY96, MGLL, DNAJC12, SLC1A4, RRAGC, NFKBIA, CAMK2N1, PHLDA1, TRAK2, OLR1, C5AR1, SLC6A14, IGFBP3, C6,
PDE4B, TF, SC5D, P4HA1, RPS6KA2, CCPG1, RBP4, ARG1, RPS6KA1, MFAP5, PLEKHA1, CSGALNACT1, WASHC3, CAV2, FOXO4, KLHL2, CXCL3, CRELD2, CEBPB, EMP2, GDF15, IL1RN, ELK3, CSTA, CLEC7A,
IL7R, KRT18, TMCO1, SLC1A1, TMX4, THBS2, SPOCK1, EIF4EBP1, GPM6A, MAGEA6, IFNAR2, KLHL24, ATMIN, ZFAND6, INHBE, KRAS, WSB1, ADAT1, OLFM4, INHBA, ZC3H12A, TMEM106B, RABGAP1, PXDN, CXCL2,
CCL20, TNFAIP1, BLNK, CDKN1A, RUFY2, NOTCH2NLA, KLF9, APOD, PIK3R1, CEACAM6, TRIM38, PAPSS2, PSAT1, TGDS, DPP8, AREG, CEP57, ZFYVE16, NRN1, FTH1, SEMA3C, POLD4, KRT19, CEMIP, CXCL8,
NDRG2, CLIC4, PI3, SLC31A1, MAGEA3, FAM162A, ARNT2, TIGAR, IFT20, MAGEA12, PPFIBP1, ARHGEF2, SERINC5, SERPINA3, WTAP, IL18, LEFTY1, LONP2, HSBP1, ALOX5, PDLIM5, SAR1B, BRINP3, BCHE, CRYBG1,
GABARAPL2, GNE, WDR45, BNIP3L, SHMT2, GPRC5A, TES, RPS27L, G0S2, GSTT1, DDIT4, NAGK, CBS, KYNU, ADRB2, ADAM9, ASS1, MUC1, PDGFRL, BCL2A1, ZNF331, PTGS2, VEGFA, PYROXD1, PYGB,
APMAP, ALCAM, AKTIP, VAMP7, NAMPT, CTH, AMIGO2, SLC12A2, ADGRG6, ANKRD10, ISG20, ASNS, NUPR1, KRT8, MET, NMU, SERPINE2, FABP4, MTHFD2, ACSL3, ATF3, IL1A, SLC38A1, PPARGC1A, CXCL1,
ZNF91, NFAT5, ZFPM2, VGLL4, IFRD1, PLBD1, TSPAN13, SOD2, CCDC28A, LCN2, COMP, ANXA3, GPX2, S100P, TMEM243, QPCT, TBC1D9, CEBPG

Gene list: ASSINEX-D328
